# MGS1449 Murine quad age20wk high fat diet v low fat diet GSE17576

Organism: Mus musculus
Source: Enrichr library SysMyo Muscle Gene Sets
Set type: genes differentially expressed in disease samples or models against controls
Resource: http://sys-myo.rhcloud.com/

Up-regulated or higher (16):
Sparc, Npr3, Plin5, Chrna2, Decr1, Lep, Mc2r, Eci2, Slc51b, Reep6, Retsat, BC048679, Cplx4, Capn2, Cd36, Ech1

Study: GSE17576
